Gene list: Mebeverine
Species: Homo sapiens
Database: Enrichr library LINCS L1000 Chem Pert Consensus Sigs
Set type: genes differentially expressed after treatment with a drug or compound
Resource: https://maayanlab.cloud/sigcom-lincs/#/Download

Up-regulated or higher (247):
PIP4K2C OAZ1 CCNF PPP1R3C RPA3 S100A8 MVD ELOVL4 EYA1 ZFP36L2 CRABP2 PFDN5 TMEM135 NEU1 DBI EMP2 ATP2B2 ACTN1 NPAS2 RNASEH2A KRT23 AZGP1 DHCR24 BAALC GDPD3
DNAJC12 PANK3 DHCR7 SCUBE2 S100A14 CYP3A5 CDC25B STC1 DHRS2 FDPS TFRC MSMO1 PLK1 NCALD FABP7 BTK CEACAM1 TUBA1A ZNF331 LXN RFNG ALDH3B2 NPY1R IDI1 PLEKHJ1
RAB13 SSPN EBP TWIST1 GOLPH3L GPM6B TSPAN31 TNFAIP2 CYP4B1 SLC5A6 SERPINA3 OXTR PTPRK NME4 DCTN2 SYBU R3HDM2 FBXO5 E2F2 PHKA1 PSMB4 ADIRF FCGBP ASXL2 CFB
ROBO1 MMP7 METTL1 NEBL DCXR SCAND1 FABP4 LDLR GNE HSD17B2 CUX2 S100A7 MTERF3 HBB TRIM29 INSIG1 PYCARD OPHN1 PLAT KDM5D MREG POLR2I PI3 CEACAM5 EEF1AKMT3
ZNF91 ATP2A3 CYB5A SLC1A1 CLCA4 LSS PDZK1IP1 CDC42SE1 UGT2B28 HMG20B IDH2 HMGCS1 ATP5MC2 SQLE AKR7A2 LTB CEACAM7 LGALS4 SLC26A2 FDFT1 PCBP2 ACYP1 MRTFB NRN1 WDR7
MRPS2 GREM1 SCD5 IL1RN FADS1 TAPBP QPCT INSR PSMB8 CXCL5 NXT1 ACTA2 NPEPL1 BTG1 KCNN4 SC5D FBP1 PBX3 NFIB CDCA4 KRT20 MT1G NRIP3 TCN1 ARNT2
RPS25 MME EDNRB TRIM2 PPBP G3BP1 LBP S100P EFCAB14 PITPNC1 PGLS RPS4Y1 EIF1AY CTBP1 TM7SF2 MAMLD1 PCK1 TSPAN13 CPS1 ACAT2 HP ERG28 HIGD2A TCL1A SEMA5A
BAHCC1 EPHB3 METTL9 CYP27B1 INSM1 GLRX5 DNAJB1 CAST TST RAD9A BIRC3 TLE5 CYP51A1 F12 NTRK2 SOX9 KRT19 CLDN8 HSD17B7 EPHB4 GABRP MGAT4A RARRES1 SLC26A3 SRC
AGTR1 CIB1 LPIN1 S100A9 CTNNB1 SIGLEC15 GPX4 OS9 GAS1 MYB TCIM PXMP2 PROM1 MMP12 PIP CXADR SCD MUC2 CDH1 AKT3 CDK4 MXRA5 SATB2 MRPS16 PRKAR2B
DDX3Y TUBB4B SLC6A14 CRYBG1 ICA1 ITM2C COL11A1 B4GAT1 TUBB3 FASN GCH1 ASCL1 HMGCR NPIPB3 RPS6KA1 DGKZ COX4I1 NSDHL COX6B1 ALDOB SAA4 PSCA

Down-regulated or lower (242):
RAD23B, VOPP1, CCT6A, GBP1, RRP12, TBL1X, LSM5, UPF3B, GSR, GIMAP4, ZDHHC6, EPHX1, FAM3C, CDS1, MDFIC, SLC7A7, STK26, EFR3A, NCSTN, GIMAP6, CD1D, FNDC3A, DLK1, NR2F1, LPAR1,
TOX, PLEKHB1, NIPSNAP2, FRZB, IL10RA, FGL2, FXYD1, PRAME, ENO1, UBE2A, TPD52L1, ALDH3A2, LDHB, CHMP4A, HTR2B, COL4A5, MAOA, ADAM9, NEDD4, PRSS21, RBPMS, DES, CKM, MAGEA3, RBP1,
SLC25A46, SELENOW, PDLIM4, TES, SCG5, NECTIN3, CASP1, PXDC1, PRKCB, MSLN, DST, MAGEA6, CRYAB, PLOD2, GRK5, MDK, MS4A6A, PCLAF, KIF20A, CES1, MAGEB2, CA12, COL4A6, F2RL1, VAMP2,
AIDA, TNNC1, FAM149A, COBLL1, MET, ABCG1, PMP22, GATA6, VWA1, DCTD, STAM, EIF5A, DLC1, P2RY14, FBXL5, AKR1C3, GSTA1, TXNRD1, EPB41L4B, TGFBI, LGALS2, GALNT2, ARPP19, PLN, CTNNAL1,
GOLM1, ACKR3, IFIT1, CXCL13, KIT, CXCL9, ODC1, ACOT9, AKR1C2, IDO1, ZSCAN31, ELP1, HOXB6, EGR1, CD55, GNAS, ABHD6, RRS1, OTULINL, MFAP2, MTUS1, IGFBP2, SAMSN1, C1QB, SCGB2A1,
SP140L, COTL1, UFM1, SFTPB, PTGIS, EPN2, RCAN2, ITGA6, RAB40B, GZMK, MTRR, NDFIP1, FASTKD3, TNFRSF12A, IGFBP6, CFI, DDAH1, CCDC86, PAK1, C4BPA, PLCE1, APOBEC3B, FCGR2A, PAM, AMIGO2,
GADD45A, NLRP2, ANO1, IFI6, DMD, PDGFC, DENND5A, RASL12, RRP15, TSPAN4, PLCB3, CHN2, ZWINT, PMM2, ACTC1, SHTN1, TMEM176B, USP3, ZFPM2, C1QA, OSR2, RRAS2, MXRA7, CDC45, FAM13A,
AGA, WFDC2, NUP85, XCL1, CCN1, PER3, CDR2L, LGALS3BP, ABLIM1, PLS3, AKR1C1, CKB, ALDH2, IGF1, CXCL10, ALCAM, CRLF1, GRB14, NPTN, WDR11, PPP2R3C, WT1, SELENBP1, PRKCQ, LY6E,
PPP2CB, CTSH, CD151, EPS8, COPS5, PLAAT3, P3H2, MAOB, TACSTD2, BAG2, ATF3, PLEKHA5, AXL, PLK2, GRIA2, GALNT3, NEK7, ANKMY2, KLF4, IL2RB, GCLC, RCBTB2, ASNS, CAVIN3, HSPB7,
AHR, ADM, ACSL5, RHOB, CD200, RAP1A, RIT1, SERPINA1, FOLR1, DDX60, TPM1, GAB2, CAPN2, SERPINE2, SVIL, CCR2, ITGB1
